Gene list: Eed KO mouse GSE51084 sample 1449
Species: Mus musculus
Database: Enrichr library Gene Perturbations from GEO
Study: GSE51084
Set type: genes differentially expressed after knockdown, knockout, mutation or overexpression of the named gene
Resource: http://www.ncbi.nlm.nih.gov/geo/

Up-regulated or higher (343):
Rpl4, Ets2, Bax, Ralb, Mrpl32, Ctsw, Manf, Uchl1, Actg1, Plscr1, Kars1, Myl6, Grpel1, Cytip, Col4a1, Odc1, Psmb6, Ctla2b, Gm12508, Ccng1, Tra2b, Rps27l, Laptm4b, Mt2, Psma5,
Basp1, St6galnac2, Ctsl, Csrp2, Cd74, Smim3, Ranbp1, Ramp2, Naa20, Ppa1, Col4a2, Rab11a, Gm10709, Mdh2, Slc25a20, 3930401B19Rik, Atp5mc3, Cfp, Gm6788, Dusp6, Wfdc18, Hspa5, Il27ra, Eif3i, Gask1b,
Psmb4, Mak16, Serpinb6a, Atp5mc1, Gfi1, Nfu1, Rps6ka3, Macroh2a2, Dip2b, Ndufb5, Polr1d, Scamp1, Agpat5, Gimap4, Cd38, Psma3, Mrpl47, Gem, Lbp, H2bc4, Gja1, Slc2a3, Cd274, Prdx6, Strap,
Gm2710, C1qbp, Pla2g7, Gapdh, Hspa8, Pros1, Neo1, BC018473, Egr1, Atp5pb, Cstb, S100a4, Tjp1, Cox6c, Lgals1, Ablim1, Sec23a, Pdk4, Slc52a3, Ndufb10, Snrpd1, Slc25a5, Vim, Bhlhe40, Cct5,
Tmsb10, Mt1, Il1r1, Ehd4, Rexo2, Dynlt1a, H3f3b, Hnrnpf, Eno1b, Rpl6, Dnajc15, Ddit4, Bmi1, Hoxc4, Gm3373, Vldlr, Bcat1, Ldha, Apbb2, Procr, Eif1a, Sgk1, Sparc, Selp, Rpl36al,
Dhx40, Timm23, Spats2, Mrto4, Capg, Bcl6b, Psmc3, Cct2, Clic1, Ppp1ca, Cox6b2, Pnp2, Macroh2a1, Slc25a3, Slc2a1, Clcn5, Dusp11, Ccnd1, Slc35b1, Asph, Stk17b, Nt5c, Ddx39a, Hsph1, Pmaip1,
Cpeb2, Uqcrc2, Epcam, Ebna1bp2, Npm1, Socs3, Mrpl52, Aimp1, Ucp2, Pnp, Gbp3, Tcp1, Serpina3g, Tmsb4x, Mrpl20, Xbp1, Ifitm3, Eci2, Ier3, Eno1, Psmb5, Stx12, Gdpd3, Rsl1d1, Pim2,
Sfrp2, Emb, Slc25a4, Dglucy, Samsn1, Psma7, Eif4h, Gmfg, Timm17a, Fabp5, Mrps31, Fut8, Calm1, E430024C06RIK, BC094435, Hspd1, Vdac2, Bcl10, Nme2, Upp1, Plgrkt, Clec4e, Skap2, Sdf2l1, Csf2rb2,
Perp, Ffar2, Ccn3, Selenof, Psmb3, Etfb, Bccip, Cnn3, Slirp, Sel1l3, Cnih1, Clec4d, D17H6S56E-5, Prdx3, Pdcd6, Gm2897, S100a6, Ctla2a, Socs2, Zmat3, Emg1, P4hb, Cox5a, Tbca, Psmd12,
Psmd8, Llph, Gm8225, Klk8, Pcbp1, Gramd4, Mtm1, Mif, Eif3k, Prelid3b, Mrps6, Lyz2, Tifa, Ndufs2, Rpl36, Dnaja1, Sfxn1, Snap23, Pkm, Vcp, Psmd1, Jun, Ccl9, Mrps18b, H2-Q7,
Atp5f1b, Uchl3, Ctse, Spon1, Pim1, Tgfbi, Eif4a1, Ap3s1, Hk2, Aldoa, Prickle3, Id2, Psma2, Cycs, Paqr7, Slfn2, Sh3bgrl2, Ostc, Prtn3, H3f3a, Ly6a, Uqcrfs1, Gyg1, Slc16a1, Slco3a1,
Sdcbp, Fbl, Pdia3, Cops2, Dlk1, Micos10, Rps8, Tmem71, Glrx3, Ms4a6c, Rplp0, Eif4a3, Sell, F2r, Cldn5, Psmd14, Man1a, Gm16374, Sdc4, Atp1b3, Fxyd5, Arpc3, Naca, Srp9, Pdgfc,
Gng10, 1200015M12Rik, Cox6b1, Smad7, Slc30a4, GM3601, Dynll1, Fam98a, Atp5mj, Il2rg, Psme1, Rnmt, LOC100503055, Ino80c, Psma4, Mrpl30, Dad1, Hspe1, Psme2, Abce1, Cd53, Phb2, Pglyrp1, Srsf6, Skp1,
Med10, Phax, Ctps1, Tmem158, Cdkn1a, Ifitm1, Erh, Hsp90ab1, H2-K1, S100a11, Nucleolin, Rtraf, Bex2, Cap1, H19, Arpc5, Etfa, Serpine2

Down-regulated or lower (257):
Ubb-ps, Arhgdib, Dnah11, Kdm2b, Hbb-b1, Rpia, Rps5, Gtf3c4, Rell1, H2az2, Smim14, Eef1b2, Rps23, Cdkal1, Ubc, Nnt, Cryzl1, Mid1ip1, Dhcr7, LOC100044627, Nfe2, Rpl21, Rxrb, Lamtor3, Nudt1,
St6galnac6, Fth1, Rpl27a, Rbbp7, Paip2, Bach1, Rfc2, Mcm4, Dek, Gnl2, Tmem87a, Numa1, Dtl, Mllt3, Ctf1, Rnf167, Pdzk1ip1, Acot7, Ivns1abp, Rpl10, Rab33b, Apoe, Itih5, Raly, Ppia,
Anxa1, Rps15, Eef1a1, Cd24a, Rps12, Pnrc2, Notch2, Rnf38, Ypel3, Nono, Fen1, Dpp4, Selenbp1, Sptssa, Upf1, Hnrnpk, Txnip, Aldh2, Saraf, Rdm1, Ung, Laptm5, Coq8a, Sfxn3, Rps20,
Rps21, Rps3, Nrip1, Malat1, Supt6, Tek, H2ac23, Rps9, Cd34, Stmn1, Cdk1, Smpdl3a, Zfp395, Lmo2, Kit, Ctdsp1, LOC630855, Map3k12, Gm10335, Klhl9, Jak2, Mcm6, Rps17, Rpl23a, Ero1a,
Mlec, Tspan4, Sash3, Marcks, Rrm2b, GM19831, Use1, Fbxl14, Mpl, Prr13, Rsrp1, Furin, Dnmt1, Rps27a, Gm16409, Cks2, Blvrb, Morf4l1, Fus, Ca2, Paf1, Snhg5, Pacs1, Khk, Hlf,
Rpl22, Rpl31-ps12, Rps6-ps4, Hemgn, Pdcd4, Zfand6, Mcm7, Hmgn2-ps1, Morf4l1-ps1, Syce2, Abcg3, Atp11b, Rpl38, AU020206, Phf21a, Neil3, Arhgef18, Gas5, Rps14, Pole, Def8, Gm10401, Uba52, LOC100504949, Gba1,
Krt18, Rps25, Gm10268, Cox20, Fbxw11, Cd93, Spata13, Wee1, Gm4076, Ints6l, Cln6, 6430706D22Rik, Ankrd13a, Adi1, Kdm3b, Rps16-ps2, Vamp8, Tal1, Maf1, Fscn1, Emp3, Gm19579, Brip1os, Lrrc40, Zfp26,
Mrps12, Cyp2j9, Pink1, Cxcr4, Ninj1, Zfp422, Xist, Smarcd2, Dnajb9, Rplp2, Lst1, Rpl39, Pik3cg, Cbx6, Slbp, Igf2bp2, Rps6ka1, AW112010, Epc1, Sun2, Ebi3, Klhl42, Cmtm7, Rps24, Maz,
D030056L22Rik, Foxo3, Tubb5, Cd81, Cdc25b, Tecr, Rps27rt, Ramp1, Rbp1, Zfp871, Rab32, Adgrg1, Tuba1b, Marcksl1, Xpo7, Rab11b, Acat2, Rps4x, Wasf2, Mrpl44, Zbtb14, Wdhd1, Tmub2, Spns2, Gm13430,
Tbxas1, Prc1, Rpl17-ps9, Slc48a1, Rpl13a, Rpl34, Eed, LOC100504128, Acsf2, Creg1, B2m, Irf2, Mbd6, Fcer1g, Trpc6, Klf10, Mcm3, Qdpr, Gm5805, Tfr2, Cep20, Selenop, Erdr1x, Gpx4, Lmnb1,
Brca2, Gltp, Rpl17-ps10, Sumo2, Git2, LOC100503721, Letmd1
